Perturbed factor: XBP1 (DataSet_01_204)
Organism: Homo sapiens
Source: KnockTF
Method: differential expression after knockdown or knockout of a transcription factor or cofactor; direction is not given

Most changed genes, in the source's order (500):
CCL5, HSPA6, RASD1, HSPA2, GEM, MLKL, ADRB2, GBP3, NCF2, ANKRD1, IL7R, NANOS1, MAFB, MFAP5, IER5, IFI44, TPK1, MGP, IFIT1, SLC9A6, BAMBI, AQP3, MRPL16, C3, IL20,
H1-4, SAMD9, PSG4, LAMB3, SPC25, FOSB, ARL14, IFIT2, ISL1, GBF1, PSG2, IFIT3, LYPD3, FSAF1, CDH10, ZFP36, LOC730101, SDF2, XBP1, SNAI1, CRYAB, ARC, GFM2, UBE2C, OPTN,
MINPP1, FASTKD1, KLHL15, TSPAN8, PHF5A, IL20RB, NECAP1, EGR1, FN1, SYNGR3, PKIG, DNAJB4, CXCL11, SLC25A20, DNAJB1, ISG15, YES1, PSMD12, FAP, CASP1, ARHGAP18, NUAK1, CLIC3, GKN1, OMA1,
CAPSL, HEXIM1, UCA1, ELF3, PMS2P5, ASB9, CREBL2, FLRT3, DERA, OLR1, ZC3HAV1, TOP2A, MANSC1, RGS7, GPR37, TM2D3, GLCE, MEIS2, FOLR1, ANXA10, RAD54B, PCF11, TIMP4, CRYBG1, REEP3,
CRYZ, TNFRSF11A, MTNAP1, HSPB8, UGT8, GET1, IL6, EID3, HOOK1, STAM, CDA, ZNFX1, CCDC51, CCNG2, PSG5, DTX4, SLC31A2, MAPKAP1, ZNF292, MB, ANKRD49, LMAN2L, CPA4, PUDP, NEK10,
UXS1, TAF5, LARS2, ARHGDIB, PTPRR, DKFZp434J0226, PLAAT4, SLC26A6, TFF1, RND1, NHS, DNMBP, NRIP1, DDIT3, EGR2, ECEL1, PLEKHG1, IL10RB, BTN3A3, IL18, OTUD6B, ZBED3, FZD7, AOX1, KRT80,
NRARP, CCN5, HMOX1, MYLIP, GTF2E2, RBM4B, SMARCD2, GCH1, ARF1, ABCE1, FAS, PJA1, SCG5, CCNYL1, SLC25A44, EBF1, ZNF331, ITPRIP, PARN, SIVA1, H2BC21, SPSB2, PSD3, SNX6, KMO,
RALB, SERPINE1, STEAP1, TMEM87B, CLK1, HOXB2, SLPI, FABP3, PEX19, DRAM1, ID2, LAMA1, IER5L, HEY1, TENT5B, ANP32A, TRIM29, OPN3, PLAGL2, AKAP11, CDC7, FCHO2, PCSK1, BCO2, AXL,
MGMT, CLK4, HHAT, PM20D2, ANKRD46, RPIA, CDC25B, OSR2, LOC100129917, VWA5A, TOMM34, NECAP2, VPS26A, GTF2E1, SLF1, STRA6, MOSPD2, IFIH1, MEX3B, PFKFB3, OAT, PHF23, CDK2AP1, ZNF12, PPP1R3B,
BHLHE40, SASS6, LAMP3, SPOP, LRRC49, ECM1, ITK, NTN4, CD83, BAG3, ZMPSTE24, GFPT2, CCN3, PEX11A, NAE1, SQOR, LUZP1, C1S, TMEM139, CHSY1, WDR77, SSR1, MED13L, MKNK2, INCENP,
BPGM, SH3RF1, VEGFA, SMCHD1, PTPN14, POGZ, CEP76, IL17RB, CAMK2N1, CDYL2, BDKRB1, BRMS1L, EPM2AIP1, CDK6, PPFIBP1, TRAK2, HTRA1, TEAD1, HK2, TOP1, CSPG4, BBS12, NEIL3, ZNF367, ASAP1,
NIP7, GPCPD1, RNF139, ESCO1, TBC1D2, TAF12, PSG9, FBXO45, XRCC4, VIM, LETM2, AMD1, ZFX, ELP3, SUMO1, TLR3, ATP6V0A4, CCDC137, TTI1, ARL5B, MYPN, PDHX, KLHL11, OSBP2, ELOVL3,
PIGW, PLPP3, RHEBL1, INHBA, TM9SF2, RLF, PPID, ABCA17P, EBLN2, NIBAN1, CCDC9B, PTPRZ1, IRX3, AMIGO2, DUSP4, SH3BP5, TMPRSS3, IRF1, STEAP4, SPIN1, CARD6, TWNK, UGCG, KIAA0753, SASH1,
RNF19A, ZNF418, SLC12A2, FOXD1, DPY19L4, ELOVL6, ABHD6, FERMT2, ATP6V1G1, CDKN2B, TMEM268, PSG6, ZNF232, COP1, WDCP, RTN4IP1, ZBED6, TMEM60, CCNT1, GPR39, CASP3, CYBRD1, DISP1, NUMB, MYCBP2,
NHLRC3, LRP1B, LRP4, RAET1E, HNRNPA0, ESPL1, C5orf34, CSTF2T, NFAT5, GPNMB, ERLIN1, PLA2G15, CPM, PSMB9, DNMT3B, PLAT, CFL2, STAT4, CELSR2, C12orf57, H3-3A, SPRED1, RAD21, MPHOSPH6, DOCK5,
TOGARAM1, S100A2, FST, CTR9, NUP58, ZNF628, OAS1, STAG2, CMTM4, LRP8, TMEM170B, GTF2B, FAM161A, ADRB1, C5orf46, SLC41A1, ABHD13, FJX1, MUC16, POLR1G, RAB42, KIF18A, NAGK, MAP7D1, SERTAD2,
SDF2L1, CDK8, MTRES1, OSBPL8, SPINK1, RAP2B, E2F8, CARD16, ZNF354B, ADAMTS5, DNAJC8, HNRNPUL1, RGS16, BBS10, TGFBI, CPNE3, RNF170, MIR302B, MTUS1, C14orf119, DPM1, SEC31A, JUNB, VEPH1, MEN1,
NSMCE3, ALPK2, MOGS, TADA2B, NDRG1, LOC257396, HERC2, RRM2B, DIP2B, GNG12, TFAM, SERPINB7, MTF1, GDE1, MOCS3, GABRA3, ING2, C2orf42, ZNF296, HMGCR, C1D, CTSS, IL17RD, KCTD20, CYP11A1,
PIBF1, ZBTB43, SENP8, ITGB8, PREPL, SESN2, ADNP2, BTN3A2, SLC27A2, ZNF618, FRS2, ZMYM1, MTMR11, NFIL3, ZBTB2, CAPZA2, ZNF267, CEP55, CDKN2AIP, NDUFA5, LAPTM4A, SIX1, DROSHA, GDF15, VPS13B,
S100P, SOCS5, ELP2, NUFIP2, TOMM70, VAMP1, ANO10, TUBD1, CALHM3, FRRS1, ZNF595, AFF4, HOXC13, LOC154761, IER2, CEP350, C9orf72, NEBL, WRN, PPEF1, PDK1, ZC3HAV1L, NQO1, CHCHD6, PSG7
